Conversion Cocktail Stepwise Nup210 GSE108300 1
Mus musculus, Enrichr library RNAseq Automatic GEO Signatures Mouse

Study: GSE108300
Set type: genes differentially expressed between conditions of a GEO RNA-seq study

Up-regulated or higher (248):
Igfbp7, Abracl, Lurap1l, 2200002D01Rik, Lbh, Mylk, Mfap5, Upk1b, Tfpi2, Lgals1, Nans, Mrps15, Lyrm2, Zan, Popdc2, Dynll1, Slc16a9, Gm29666, Rpa3, Ctla2a, Krt19, Cox20, Cep15, S100a10, Zfp968,
Gm4342, 1810024B03Rik, Cks2, Pfn1, Kcnmb1, Mtln, Fam98b, Usp50, Fam221b, Chchd1, Rpl27, P3h1, Capg, Lsm10, H2ac18, Fam177a2, Ppic, Gpatch11, Hoxd4, Smpd3, Sh3bgrl3, Bbip1, Ptn, Pfdn1, Gpha2,
Siglec1, Msln, Sec61g, Selenot, Gm17383, Atf5, Serf1, Limd2, Picalm, Lmod1, Krt18, Thoc7, Gm15066, Sap18b, Spon2, Anapc15, Fli1, Prkn, Mustn1, Rexo2, Rpl31, C1qtnf3, Ecm1, Eef1akmt1, Pdcl3,
Dusp19, Cenpw, Ccl20, Hmgn2, Tspo, Ntan1, Actg2, Tmem256, Cacnb4, Lrrc15, Myl12a, Vamp5, Rpl39, Trpm2, Rbpms, Ostf1, Anp32a, Camta1, Gm10108, Prr13, Gngt2, S100a16, Tnmd, Gm15387, Gins2,
Sparc, Snrpa1, Ptges3l, Tnfsf18, Ier3ip1, Fsaf1, Ranbp1, Cox7a1, Tmem205, Anapc11, Ltbp2, Txndc17, Ccdc34, Dtymk, Gng5, Calm2, Anxa5, Ivl, Zbtb8os, Tmsb4x, GM9817, Ctla2b, Cstb, HIST1H2AP, Nexn,
Ecscr, S100a11, Krt8, Coch, Bola3, Col10a1, Plac9, Mllt11, Nradd, Sri, Smim14, Fkbp3, Mpv17l, Dph3, Dut, H2bc4, Ramp1, Cryab, Anxa1, Ang2, Tmem202, Il18, Srek1ip1, Eno3, Ccn2,
Cnn1, Gtf3c6, Gm10123, Akap5, Alpk2, Taf12, Cks1b, Cxcl14, H2bc11, Apol9a, Emcn, GM20390, Dlk1, Txn1, B230217C12Rik, Ift43, Rpl5, Ppia, Dmac2l, Myom2, Pole4, Copz2, Leprotl1, Dnajc8, Acy3,
Zdhhc2, Ifi27l2b, Hint1, Hacd4, Cdkn3, Gng11, Cdk1, Tmsb10, Tpm1, Bet1, Fmo3, Ralbp1, Myl6, Snx24, Prl3d2, Ift25, Magohb, Chrna1, Dynlt1f, Nudt17, Tagln, Arhgdig, Bok, Gm12481, Matn3,
Gm15501, Tzmp1, Ccdc62, H4c8, Lsm5, S100a4, Snrpd2, Rpl35rt, Bola1, 1810009A15Rik, Serpinb6a, Cisd2, Cst6, Nutf2-ps1, Serpinb9b, Pde8b, Zswim7, Sprr2k, Lars2, Vamp8, Gpr39, Sub1, Cenpm, Prl3a1, Lsm6,
Ces2e, Ifi27l2a, Atp5if1, Sem1, Psma7, Actn1, Des, Snapc5, Akip1, Kcnk12, Rpl35, Dera, Sh3bgr, Cisd3, Slfn2, Dek, Commd1, H2ac15, S2bpcox16, Sod1, Prdx1, Mfap4, Edf1

Down-regulated or lower (250):
Zfp263, Gm7008, Scn3b, Ccpg1, Ovgp1, Sik2, Foxj3, Exosc10, Ralgapa2, Pisd-ps1, Agap3, Ube4b, Pex6, Mier2, Vps11, Gm12808, Add3, Syt3, Gm17826, Pcsk1n, Fos, Zbtb11, Dhx33, Foxo1, Usp36,
Lrpprc, Pakap, Exoc4, Cpd, Gtf3c1, Bap1, Mkrn3, Nr2f1, Cep131, Tmem170b, Arnt, Tgfbr3, Ppargc1b, Taf1c, Tle2, Polr3a, Mms19, H2-Q6, Klhl17, Mapk8ip1, Ephb6, Cpeb2, Slc30a5, Pcyox1, Ppargc1a,
Cry1, Rabgap1, Dennd1a, Erdr1x, Rgl2, Wdr24, Glis3, Dock4, Spidr, Usp20, Ulk3, Ube4a, Mau2, Atg16l1, Akap1, Tcf12, Ttyh2, Atp1a3, Nos1ap, Fto, Polr1b, Kifc2, Pi4kb, Cyp46a1, Klhl9,
Emc1, Dgkq, Lama4, Gm28036, Ahcyl2, Wdr7, Spen, Tmtc3, Cluh, Tsc1, Hs1bp3, Susd6, Tmx4, Pgs1, Bhlhe22, Tbc1d2b, Nwd1, Edem3, Sema6a, Nova1, Gzmm, Grm8, Scap, Tigd3, Vcpip1,
Wdr35, Snx29, Txnip, Slc44a1, Nudcd3, Dvl3, H2-Q5, Dclre1c, Hps3, Osbpl7, Cry2, Gigyf2, Mdn1, Zgpat, Slc25a44, Ptprt, Sirpa, Lrrc47, Lrp3, Gm6680, Slc25a36, Mettl13, Pros1, Zfp512b, Rab3gap2,
Cdip1, Nol6, Lrig2, Tchh, Lcor, Slc9a8, Nagpa, AC149090.1, Tulp2, Brpf1, Jun, Btaf1, Ptprs, Stard7, Itfg2, Polr2b, Sfi1, Bcl2l1, Ampd3, Mdm4, Xylb, Timm29, Vps16, Skic2, Frat2,
Il1rap, Pla2g4b, Gnptab, Ttll3, Mib2, Ggt7, Socs3, Slc25a23, Vps33b, Khsrp, Zfp966, Ampd2, Kmt2a, Polrmt, Pgap6, Pank4, Recql5, Pam, Trim32, Map1s, Vps18, Trim3, Usp38, Gm8783, Vps50,
Ptk6, Slc8b1, Rev1, Gpc2, Pidd1, Nrbp2, Zfp692, Gabrb2, Sbno2, Slc12a9, Rgmb, Unk, Cadps, Rdh9, Pdp1, Ostm1, Cep170b, Ttc16, Snapc4, Armh4, Lrrc45, Gm18190, Dennd6b, Zfp445, Gm21769,
Npcd, Kif5a, Elac2, Nisch, Fcsk, Gm7902, Hk1, Map3k12, Tmem43, Col22a1, Xab2, Gm10382, Tpcn2, Sp6, P3h2, Miga2, Usp19, Adam28, Rnf31, Mobp, Atp13a1, Eno2, Kcna3, Gm15801, Rnf185,
Frmd5, Axin1, Ache, Apol8, Retreg2, Zfp708, Arf3, Atp8b3, Abcc5, St6galnac6, Slc5a3, Ndst2, Rimkla, Pgap3, Pspc1, Gm16353, Tagap1, Elfn1, Aars2, Clstn1, Aplp1, H2-Q7, Gm17709, Rab37, Adam1a
